Organism: Homo sapiens
Source: Enrichr library LINCS L1000 Chem Pert Consensus Sigs
Set type: genes differentially expressed after treatment with a drug or compound
Resource: https://maayanlab.cloud/sigcom-lincs/#/Download

Up-regulated or higher (234):
CFD, PDIA6, PSAP, KRCC1, S100A11, CD52, CEBPB, SLC1A5, TYROBP, CTH, PTPN13, GAS6, TGIF1, MME, PDIA3, NRAS, ISG20, GADD45A, RRAS, AGA, ASS1, G0S2, SHMT2, PSAT1, STC2,
DEPTOR, KDM5D, EHF, CST1, SLC7A1, NPR3, MCL1, TCEA1, F13A1, DDIT4, CALB1, AIDA, CLC, CITED2, PLS3, EIF2S2, ASNS, SLC38A1, ARHGEF2, GTPBP2, SLC3A2, PLPP2, TXNRD1, HSPA5, AHNAK2,
KRT8, DSP, TSC22D3, CSTA, ACTB, TNNT1, NDFIP1, S100A6, PTX3, IFRD1, CDC42SE1, PER1, TPBG, KLF6, TBL1X, ANXA3, VEGFA, MAP7, HLA-DQA1, KRT19, CDH1, SQSTM1, XBP1, CRIP1, BTG1,
NR1D2, WDR45, NDUFS4, MBP, C1QB, TACSTD2, S100A10, ERLIN2, SIRT3, CHAC1, NNMT, PPP1R15A, PSPH, ESRP1, VEGFC, MKNK2, CSF2RB, CAPG, UPP1, GABARAPL1, TSPAN13, SCG5, THBS1, EIF5A, ATF3,
PHLDA3, ZSCAN18, EIF1AY, SLC1A4, RPS27L, SLC38A2, HSPA9, TPM4, ENPP1, INHBE, TXN, CLIC1, VLDLR, RPS6KA2, BCAT1, FCN1, SEL1L, DRAM1, SLCO3A1, PPP2CB, PYCR1, VAMP8, CTSB, ARPP19, MAGED2,
TMEM43, NMRK1, SLC7A11, CDKN1A, MAP1LC3B, PYCARD, FADS3, SAT1, RNASE1, AMIGO2, NPY1R, XPOT, HSPA13, PDGFA, OSBPL1A, LY96, ELL2, MGLL, NAMPT, PMAIP1, IGFBP6, DDIT3, SLC7A5, PLAAT3, S100A12,
ATF4, C1QA, CCNG2, YPEL5, ADIPOQ, NFE2L1, HERPUD1, VPS28, DOCK9, SPINT1, IDO1, PDE2A, FABP4, DNAJB9, EIF4EBP1, ERP29, LAPTM4A, CXCL12, CNIH4, AREG, CST3, RAD23B, NR1H2, RIPK2, GPR37,
BLVRB, PHGDH, HMOX1, OGT, ELOVL1, LST1, CLEC7A, PERP, LARP6, ZNF419, TUBB6, NUPR1, HBP1, MAOA, RSL24D1, CLDN7, CD163, TFPI, FBN2, MID1IP1, DSTN, DHRS7, GULP1, ANXA1, APLP2,
ITGAE, TRIB3, RABAC1, HAX1, TNKS2, CGRRF1, ETS2, CDV3, MTHFD2, CTSZ, CCPG1, GRN, DEFA4, USP9Y, P2RX5, CEBPG, PRSS8, TXNIP, TMBIM1, RCN1, USP25, PCK2, TARP, ITPR3, ZCCHC8,
EXT1, APOBEC3B, GDF15, GRB10, S100P, GALNT7, BSG, CBS, PLD3

Down-regulated or lower (248):
A2M ABAT ADGRA3 AEBP1 AGT AIFM1 AKAP12 ALDH1A1 ALDH1A2 ALG8 ANKRD17 ARHGDIB ARHGEF3 ARL5A ASF1B ASRGL1 ATAD2 ATP2B2 ATP6V0E2 ATP6V1D BAZ1A BBOX1 BDH1 BLM C3
C4BPA CA12 CCDC86 CCL2 CCL20 CCNE2 CCNF CCR2 CD200 CDC25A CDC45 CDC6 CDH2 CDK1 CDK2AP1 CEBPA CFI CHEK2 CISD1 CKB CLNS1A COG2 COL6A1 CP CSRP2
CXCL1 CYP26B1 CYP3A5 DCT DDX24 DDX47 DMD DST DTL E2F8 EDNRB EED EGR3 EIF5B EMX2 ENAH EPB41L2 EPHB2 EXO1 F2R FABP1 FABP6 FABP7 FANCI FASTKD1
FEN1 FMOD FTSJ3 GEM GEMIN4 GINS1 GINS2 GOLGA8A GPR137B GPRC5B GRPEL1 GRWD1 GSTA1 GSTA4 HES1 HEY1 HLTF HSPA4L HSPH1 ID2 IDH2 IGF1 IGFBP5 IL13RA2 IL17RB
IL33 INAVA IPO13 IQGAP2 ISG20L2 ITM2A ITPRID2 JMJD6 KCNN3 KCTD12 LAGE3 LAPTM4B LCP2 LEF1 LIG1 LMO2 LPXN LRIG1 LRP4 LTF M6PR MACF1 MAF MAGEA12 MAGED1
MAMLD1 MAP2K6 MARCKSL1 MCM10 MCM2 MCM3 MCM4 MCM5 MCM6 MEF2C MGP MIS18A MMP3 MPPED2 MSRA MUC4 MYB MYH10 NAA40 NASP NCALD NCAPD2 NCAPH NID1 NMB
NME4 NOC3L NOP16 NOP2 NOP56 NR4A2 NRN1 NT5DC2 NUP107 OGDHL ORC6 OXA1L PALLD PCNA PDE4B PDGFD PDGFRA PDLIM3 PDSS1 PDZRN3 PEX11A PEX3 PFKM PI3 PLPPR1
PLS1 PLSCR4 PNMA8A POLE2 POLG2 POP1 POP5 PPIF PRAME PRIM1 PRL PRPF4 PRRX1 PTDSS1 RAD51AP1 RAI2 REEP1 REG3A RFC2 RFC3 RFC5 RGS2 RPA2 RRAGD RRM2
RRP1B SACS SCGB2A1 SERPINA5 SERPINE2 SF3B2 SHCBP1 SKP2 SLC12A2 SLC25A4 SLC46A3 SNRNP25 SOX4 SOX9 SPARC SPON1 SPR SRRT ST3GAL6 STARD7 SULT1C2 SUPT16H TBC1D4 TCN1 TEX10
TEX2 TIAM1 TIMELESS TKTL1 TLR4 TMEM255A TMEM45A TNC TNFSF10 TNIK TRIM9 TSPAN7 UBE2C UBE2L6 UBR7 UCP2 UQCR10 VCAN VDR VRK1 WFDC2 WWTR1 ZWINT

Set: PD-407824
